Set: CPC014 VCAP 24H-s1017-10.0
Species: Homo sapiens
Database: Enrichr library LINCS L1000 Chem Pert
Set type: genes differentially expressed after treatment with a drug or compound
Resource: https://clue.io/

Up-regulated or higher (84):
- CDKN2D (cyclin dependent kinase inhibitor 2D)
- DPYSL4 (dihydropyrimidinase like 4)
- ETV2 (ETS variant transcription factor 2)
- GHR (growth hormone receptor)
- CRISP3 (cysteine rich secretory protein 3)
- GNG5 (G protein subunit gamma 5)
- CDC14A (cell division cycle 14A)
- NAXD (NAD(P)HX dehydratase)
- CLOCK (clock circadian regulator)
- AKT1 (AKT serine/threonine kinase 1)
- C6orf47 (chromosome 6 open reading frame 47)
- BATF (basic leucine zipper ATF-like transcription factor)
- ITPR1 (inositol 1,4,5-trisphosphate receptor type 1)
- IL17RB (interleukin 17 receptor B)
- ALOX5AP (arachidonate 5-lipoxygenase activating protein)
- CBFA2T2 (CBFA2/RUNX1 partner transcriptional co-repressor 2)
- NOTCH1 (notch receptor 1)
- CIZ1 (CDKN1A interacting zinc finger protein 1)
- CEP72 (centrosomal protein 72)
- ANKRA2 (ankyrin repeat family A member 2)
- CLU (clusterin)
- BAX (BCL2 associated X, apoptosis regulator)
- MSH6 (mutS homolog 6)
- CLPX (caseinolytic mitochondrial matrix peptidase chaperone subunit X)
- SKIC2 (SKI2 subunit of superkiller complex)
- GMNN (geminin DNA replication inhibitor)
- PTGDR (prostaglandin D2 receptor)
- ITGB5 (integrin subunit beta 5)
- CDC20 (cell division cycle 20)
- NRTN (neurturin)
- ENSA (endosulfine alpha)
- CA12 (carbonic anhydrase 12)
- CASQ2 (calsequestrin 2)
- ABL1 (ABL proto-oncogene 1, non-receptor tyrosine kinase)
- DTNA (dystrobrevin alpha)
- SNHG32 (small nucleolar RNA host gene 32)
- APMAP (adipocyte plasma membrane associated protein)
- STK10 (serine/threonine kinase 10)
- HBB (hemoglobin subunit beta)
- HCCS (holocytochrome c synthase)
- TMEM230 (transmembrane protein 230)
- SPTAN1 (spectrin alpha, non-erythrocytic 1)
- SOS2 (SOS Ras/Rho guanine nucleotide exchange factor 2)
- RPL39L (ribosomal protein L39 like)
- CAPN10 (calpain 10)
- CDS2 (CDP-diacylglycerol synthase 2)
- HAVCR1 (hepatitis A virus cellular receptor 1)
- DNAJC6 (DnaJ heat shock protein family (Hsp40) member C6)
- API5 (apoptosis inhibitor 5)
- CLEC7A (C-type lectin domain containing 7A)
- ADH5 (alcohol dehydrogenase 5 (class III), chi polypeptide)
- SPP1 (secreted phosphoprotein 1)
- POLD4 (DNA polymerase delta 4, accessory subunit)
- COPZ1 (coat protein complex I subunit zeta 1)
- CACYBP (calcyclin binding protein)
- ARHGAP32 (Rho GTPase activating protein 32)
- CAPRIN1 (cell cycle associated protein 1)
- TCF12 (transcription factor 12)
- DLGAP1 (DLG associated protein 1)
- GPRASP3 (G protein-coupled receptor associated sorting protein family member 3)
- CLCN7 (Cl-/H+ antiporter 7)
- CFAP45 (cilia and flagella associated protein 45)
- CRK (CRK proto-oncogene, adaptor protein)
- CLTA (clathrin light chain A)
- ACBD3 (acyl-CoA binding domain containing 3)
- MIA2 (MIA SH3 domain ER export factor 2)
- ATP2B1 (ATPase plasma membrane Ca2+ transporting 1)
- HLA-DRA (major histocompatibility complex, class II, DR alpha)
- CHRND (cholinergic receptor nicotinic delta subunit)
- CHRDL1 (chordin like 1)
- TM9SF1 (transmembrane 9 superfamily member 1)
- CBLL1 (Cbl proto-oncogene like 1)
- AKR1A1 (aldo-keto reductase family 1 member A1)
- HAX1 (HCLS1 associated protein X-1)
- CEP68 (centrosomal protein 68)
- PRY (PTPN13 like Y-linked)
- LSM14A (LSM14A mRNA processing body assembly factor)
- CD40 (CD40 molecule)
- ARHGAP28 (Rho GTPase activating protein 28)
- CEP97 (centrosomal protein 97)
- NPRL3 (NPR3 like, GATOR1 complex subunit)
- ITGB6 (integrin subunit beta 6)
- GNB5 (G protein subunit beta 5)
- EP400 (E1A binding protein p400)

Down-regulated or lower (94):
- PSME2 (proteasome activator subunit 2)
- ATP5MJ (ATP synthase membrane subunit j)
- CES3 (carboxylesterase 3)
- OXCT1 (3-oxoacid CoA-transferase 1)
- BTN3A1 (butyrophilin subfamily 3 member A1)
- APAF1 (apoptotic peptidase activating factor 1)
- KIFBP (kinesin family binding protein)
- FRAT1 (FRAT regulator of Wnt signaling pathway 1)
- RACK1 (receptor for activated C kinase 1)
- GAS7 (growth arrest specific 7)
- TPD52L2 (TPD52 like 2)
- YJU2 (YJU2 splicing factor homolog)
- CHD9 (chromodomain helicase DNA binding protein 9)
- DKC1 (dyskerin pseudouridine synthase 1)
- KNOP1 (lysine rich nucleolar protein 1)
- ATXN7L1 (ataxin 7 like 1)
- NALF2 (NALCN channel auxiliary factor 2)
- TGFBR2 (transforming growth factor beta receptor 2)
- AQP1 (aquaporin 1 (Colton blood group))
- MYL9 (myosin light chain 9)
- APOC4 (apolipoprotein C4)
- GABRG2 (gamma-aminobutyric acid type A receptor subunit gamma2)
- ACTR5 (actin related protein 5)
- CLTCL1 (clathrin heavy chain like 1)
- RECK (reversion inducing cysteine rich protein with kazal motifs)
- ZC2HC1C (zinc finger C2HC-type containing 1C)
- CMPK1 (cytidine/uridine monophosphate kinase 1)
- CDKL5 (cyclin dependent kinase like 5)
- ATP2C1 (ATPase secretory pathway Ca2+ transporting 1)
- GFI1B (growth factor independent 1B transcriptional repressor)
- CD86 (CD86 molecule)
- ESRRA (estrogen related receptor alpha)
- IL1B (interleukin 1 beta)
- PIP4K2B (phosphatidylinositol-5-phosphate 4-kinase type 2 beta)
- CASP3 (caspase 3)
- FERMT2 (FERM domain containing kindlin 2)
- ARMC8 (armadillo repeat containing 8)
- LYRM1 (LYR motif containing 1)
- CDC25A (cell division cycle 25A)
- CPNE3 (copine 3)
- ASH1L (ASH1 like histone lysine methyltransferase)
- LSR (lipolysis stimulated lipoprotein receptor)
- ADGRE3 (adhesion G protein-coupled receptor E3)
- C2CD2 (C2 calcium dependent domain containing 2)
- NT5DC2 (5'-nucleotidase domain containing 2)
- BAD (BCL2 associated agonist of cell death)
- TIMM17B (translocase of inner mitochondrial membrane 17B)
- EED (embryonic ectoderm development)
- LRRC41 (leucine rich repeat containing 41)
- AMD1 (adenosylmethionine decarboxylase 1)
- DOK4 (docking protein 4)
- NUS1P3 (NUS1 pseudogene 3)
- C8A (complement C8 alpha chain)
- FGFR2 (fibroblast growth factor receptor 2)
- AGK (acylglycerol kinase)
- AGGF1 (angiogenic factor with G-patch and FHA domains 1)
- CIAO3 (cytosolic iron-sulfur assembly component 3)
- QTGAL (queuosine-tRNA galactosyltransferase)
- GK (glycerol kinase)
- RAB27A (RAB27A, member RAS oncogene family)
- AKAP9 (A-kinase anchoring protein 9)
- CNOT4 (CCR4-NOT transcription complex subunit 4)
- STAT5B (signal transducer and activator of transcription 5B)
- HGF (hepatocyte growth factor)
- ADSS2 (adenylosuccinate synthase 2)
- DPY19L2P2 (DPY19L2 pseudogene 2)
- PLXND1 (plexin D1)
- CASP7 (caspase 7)
- CHIC2 (cysteine rich hydrophobic domain 2)
- FOLH1 (folate hydrolase 1)
- CALR (calreticulin)
- ANXA11 (annexin A11)
- BCL6 (BCL6 transcription repressor)
- GTPBP4 (GTP binding protein 4)
- ASGR2 (asialoglycoprotein receptor 2)
- BCKDHB (branched chain keto acid dehydrogenase E1 subunit beta)
- ADAMTS9 (ADAM metallopeptidase with thrombospondin type 1 motif 9)
- BOP1 (BOP1 ribosomal biogenesis factor)
- ATP6V1D (ATPase H+ transporting V1 subunit D)
- SATB1 (SATB homeobox 1)
- H2AC8 (H2A clustered histone 8)
- ADAM5 (ADAM metallopeptidase domain 5 (pseudogene))
- PRKACA (protein kinase cAMP-activated catalytic subunit alpha)
- MAPKAPK2 (MAPK activated protein kinase 2)
- GATA3 (GATA binding protein 3)
- KDSR (3-ketodihydrosphingosine reductase)
- NOP14-AS1 (NOP14 antisense RNA 1)
- ARL1 (ARF like GTPase 1)
- TRAM2 (translocation associated membrane protein 2)
- H2BC5 (H2B clustered histone 5)
- DEGS1 (delta 4-desaturase, sphingolipid 1)
- LAGE3 (L antigen family member 3)
- BRCA2 (BRCA2 DNA repair associated)
- GRK3 (G protein-coupled receptor kinase 3)
